Organism: Homo sapiens
Source: Enrichr library LINCS L1000 Chem Pert Consensus Sigs
Set type: genes differentially expressed after treatment with a drug or compound
Resource: https://maayanlab.cloud/sigcom-lincs/#/Download

Up-regulated or higher (245):
DOCK4, GALNT6, KRT1, TYR, UGT2B28, ALDH1A1, FYCO1, PDGFC, GASK1B, CHN2, SLC27A2, NOD2, FRY, AKR1C3, THBD, BTBD3, CILP, IGF1, AHNAK2, SOSTDC1, TSPAN4, CDK2, PLXNB2, DDAH1, MTCL1,
HNMT, PLAAT3, NPTX1, SNAP25, TLR4, SLAMF1, ENPP4, IGFBP4, MPDZ, LCE2B, MYRIP, MICAL2, EDNRB, IFIT1, HPGD, GATM, FXYD6, PLS3, MGLL, ACSL1, CCN1, NUP85, CRIP1, SLC29A1, SPON1,
PTGER3, VNN1, KLF11, FBP1, ACAT1, RGL2, HAL, LTBP1, EGLN3, EREG, MAF, CYP26B1, FARP1, DIDO1, CXCL14, IDH2, PMEL, HSPA2, GLDC, SOX9, DMD, PELI1, TUBB2A, PALMD, LRIG1,
TOX3, TGFBR2, DAPK1, EMX2, DST, RHOBTB1, IFNGR1, ENPEP, HSPB8, FAT4, C3AR1, ESM1, ADCY2, UGT2A3, COL21A1, AIFM1, GK, PLK1, MITF, PDZK1, SCAND1, HEY1, HEPH, FST, VWF,
ITM2A, TSPAN3, TCFL5, EIF6, IL1R1, TFPI2, GUCY1A1, CLIC5, AKR1C2, MFAP2, PTH2R, GRB14, NFIB, TPPP3, SDC4, POSTN, AKR1C1, COL15A1, PXDC1, VPS72, ACKR1, LAMB2, COL4A5, FABP7, SLC3A1,
CD59, CDSN, GLI2, TPSAB1, TSPYL5, TSPAN12, LIMCH1, ARHGAP29, F8, RNASE1, SMPDL3A, NR2F2, EPB41L3, COL3A1, PRKCQ, TXNIP, DUSP1, NPY1R, SFRP1, MAFB, GNAI1, PBLD, AEBP1, RELN, MFAP5,
GPRC5B, SASH1, CD36, THBS1, DIP2C, NEBL, ISLR, MAPK10, CES1, JAG1, MYH11, SMAD1, LMNA, CDKN2A, COL5A2, THBS2, HS3ST2, CST6, AGR2, CPA3, SLC17A7, APOLD1, RPS4Y1, IMPA2, ABCG1,
TSPAN8, SOWAHC, PLAT, ITIH2, ADAMTS5, AREG, APOA2, RAMP1, PLCE1, DSC1, CADPS2, GPC3, CDC20, HSD17B2, ASB13, FUBP1, SNAP29, ACAA2, LRRC17, IGSF3, ASPN, VCAN, COL6A3, NGRN, SPR,
C6, WT1, TJP2, SERPINB2, SPARCL1, TACSTD2, ACSL4, FLG, ADGRF5, PID1, OLFM1, SELENOP, PHF20, NPR3, TNS3, LDB2, CHN1, ACTA1, TYRP1, MMP19, RIN2, MPC2, GPX3, SULT1C2, ASPA,
MBP, EFHD1, POF1B, NAV3, ACO2, NCOR2, PBX1, COLEC12, GRAMD1C, HOXB6, UBE2C, KRT2, DSG1, COMT, HELLS, NRN1, GPM6A, LAMP5, NR2F1, STX1A

Down-regulated or lower (247):
MT1H, ESRP1, CA2, KRT15, RAD23B, RBM38, ATP9A, SLC4A3, NR2F6, ALOX12, ACP5, OSBPL8, SLC35D1, DNAJB1, CD53, JMJD6, OPN3, ERGIC2, UBE3B, LRP4, LTB, CD177, MXRA7, ARG2, NMU,
SERPINB1, NAMPT, CNIH4, SIRT3, GSTM3, GNPTAB, RNF11, KLF2, FXYD5, EFEMP1, HACD2, REEP5, BLVRB, IFI30, ETS1, CTSB, CD52, SLC6A8, CD55, ANXA3, RETREG2, NAA16, LCN2, RTN2, NPEPPS,
NRIP1, G3BP1, GBP1, MME, FLT3LG, SRRM2, SPOCK2, PRKCA, ADI1, CSRNP2, GZMA, CDC34, GSTP1, NDFIP1, LXN, MMP12, SLC38A2, CAP1, IFITM3, IL13RA2, LYZ, IGFBP2, PRDX2, TMEM158, CCNB2,
MKRN1, LPCAT4, PENK, KLRK1, ATF3, TPM4, PTPRE, QDPR, CA8, CD8A, HMG20B, CASP10, CXCL8, COCH, DNTT, SCG5, RGS2, SPATS2, FAM53C, PLA2G2A, NXT2, CDK7, NOL8, LY96, CD40,
LSP1, HDGFL3, UQCR11, ATF1, SLC6A14, MXI1, TRIM2, CEACAM7, NEFH, TFF1, CHMP4A, OLFM4, SCG2, GLS, HBB, LEF1, SP140L, MAGEB2, CKS2, NEDD9, PCP4, LAPTM5, UFM1, SRGN, OAT,
APOBEC3G, ALOX5AP, ALAS2, SLC30A1, EIF5, ITK, STAT1, ADM, AHSP, TNFRSF17, APPBP2, R3HDM4, CSGALNACT1, PRF1, PRKAR2B, ARC, IL7R, TPM2, POU2AF1, PGGHG, MT1HL1, ISG20, ITGAE, CHI3L1, CSRP2,
MT1G, PPP1R1A, LPL, HNRNPH1, MT1F, ACSL3, DUOX2, LGALS8, IFITM2, ATP2C1, CNPY2, GOLT1B, GZMM, FSD1, MT2A, HBD, CDK5, CCL5, SST, NPY, CEMIP, ID1, CLASRP, XPOT, AOC1,
HSD17B12, TUBA4A, S100A8, NKX3-1, MTERF3, SLC12A2, GCH1, ADAM12, KPNB1, RASGRP2, UBE3C, TARP, FCMR, VPS4B, RNF6, GNAS, CEACAM5, DPP4, MT1X, IFITM1, TFB2M, RAB29, HOXB13, ASS1, MFSD12,
CNOT4, LDLRAP1, CD200, AP3S1, GANAB, CYCS, MUC4, CEACAM6, PRKACB, ATP2A3, ATG101, XPO7, PITX1, ABHD4, OAZ1, ARMCX3, EPB42, AUH, GNLY, FXYD3, SLC2A5, MT1M, HMOX1, ATP1B3, FOXF2,
JCHAIN, LRRC59, MKNK2, UBE2K, INSM1, DNAJA1, PTPRCAP, NOSIP, PWWP3A, MINK1, HSPH1, SLPI, ARPP21, TFAP2A, ATMIN, PARP2, NKG7, KRT81, HSPE1, KRT13, ISCA1, SNRPF

Gene set: SA-97110
